Organism: Homo sapiens
Source: CM4AI KOLF21J CRISPRi Gene Perturbation Atlas, Harmonizome

Up-regulated genes (276):
ABCA12 ABCA9 ACHE ACTL8 ADGRV1 ANAPC7 ANO7 ANXA1 AQP6 AQP8 ARSI ASB9 ATF7IP2 ATP5MC3 ATXN1 AVEN AVP B3GAT1 BMX BTBD1 BTNL9 C17orf113 C1orf232 C1QL3 C2CD2L
C2CD4D CALD1 CAMTA1 CCDC9B CCN5 CCNB3 CCR6 CD70 CEPT1 CERKL CFAP52 CFAP53 CHMP5 CLIC5 CLUL1 CLVS2 CNGB3 COQ10A CORIN CORT CRYBA4 CTNND1 CUBN CXCL1 CYP4X1
DAND5 DBP DCAF4 DCLK1 DCST1 DLX1 DNAAF9 DNAJB7 DOK2 DRC1 EED EFHC2 EIF3CL ELAPOR1 EPX FADS6 FAM90A26 FGF20 FMO5 FNDC5 FOXP1 FRMPD1 GABBR1 GABRB3 GARIN1B
GBX1 GCKR GCNT3 GDF5 GFY GGTA1 GJC2 GJD3 GNL3L GOLGA6L4 GPR150 GPR21 GRIA4 GRM6 GSG1 H4C14 HBA2 HEXD HIGD1B HJV HMX1 HPSE HSPA5 IFIH1 IGIP
INHBB ITGA10 ITGAM ITSN2 JPT1 KASH5 KCNA7 KCNAB1 KCNC1 KCNH4 KCNK7 KHDRBS3 KIF26A LAIR1 LCN10 LDHD LGALS9 LILRA1 LMNTD2 LOC124901449 LOC124904942 LRRC55 LRRC8E MAB21L3 MAGEB17
MAGEB3 MAN1B1 MANSC1 MARCOL MC4R MEIOSIN METTL6 MMP12 MMRN2 MSANTD1 MSC MTA2 MYCN MYF5 MYL4 MYL5 MYT1L MYZAP NAGS NAPB NBPF19 NDUFA10 NEIL1 NISCH NKAIN3
NLN NLRP10 NRTN NUTM2B OPLAH OPN3 OPRM1 OR10A2 OR1B1 OR2A42 OR2H2 OR56A3 P2RX1 PABPC1L2A PABPC4L PAX8 PCDH9 PCDHA5 PCDHAC1 PCDHB13 PDCL2 PDPN PDZRN3 PFN4 PIAS3
PIWIL1 PKP1 PLK5 PLSCR3 PMP2 PNLIPRP2 POTEJ POU2F3 PPIL2 PPP1R16B PPP1R3C PRH2 PRICKLE4 PRKX PRMT8 PROX1 PRR4 PSD2 PSORS1C2 PTGER3 PTGFR RAB11FIP2 RAB23 RAB8B RAB9B
RBBP8 RBP2 RCAN1 RCSD1 RGPD4 RMND5A RNF128 RNF145 RORB RTBDN RTL9 SART1 SCG2 SDR16C5 SDSL SEPTIN14 SERPINB4 SEZ6L SH3GLB2 SIAH3 SLC22A8 SLC25A36 SLC29A2 SLC30A10 SLC37A2
SLC38A8 SLC51B SLC5A1 SLC7A9 SMS SMYD5 SORL1 SOST SPATA4 SPEF1 SPEGNB SPINK1 SPON2 ST18 STOML3 TAMALIN TERB1 TEX11 TEX48 TG TIMD4 TLDC2 TLE5 TLR6 TMEM131
TMEM253 TMEM266 TPH2 TRAPPC14 TRHR TRIM17 TRIM55 TRPC7 TRPM1 TUBB1 TULP2 UBXN10 UPK1B UPK3BL2 UPRT VCAN VN1R1 WAS WDR19 WDR6 WDR88 XAB2 XKR4 ZNF454 ZNF579
ZNHIT6

Silenced gene: TGIF1
